LJP006 HCC515 24H-GSK-2126458-10
Homo sapiens, Enrichr library LINCS L1000 Chem Pert

Set type: genes differentially expressed after treatment with a drug or compound
Resource: https://clue.io/

Up-regulated or higher (113):
- CCNG2 (cyclin G2)
- STX1A (syntaxin 1A)
- STAP2 (signal transducing adaptor family member 2)
- CD55 (CD55 molecule (Cromer blood group))
- P2RX4 (purinergic receptor P2X 4)
- SLC67A1 (solute carrier family 67 member 1)
- KTN1 (kinectin 1)
- QPCT (glutaminyl-peptide cyclotransferase)
- CEACAM5 (CEA cell adhesion molecule 5)
- GATAD1 (GATA zinc finger domain containing 1)
- KYNU (kynureninase)
- DUSP5 (dual specificity phosphatase 5)
- APLP2 (amyloid beta precursor like protein 2)
- APOD (apolipoprotein D)
- TBX3 (T-box transcription factor 3)
- NPC1 (NPC intracellular cholesterol transporter 1)
- SERPINF1 (serpin family F member 1)
- AKR1C1 (aldo-keto reductase family 1 member C1)
- GABARAPL1 (GABA type A receptor associated protein like 1)
- CCL18 (C-C motif chemokine ligand 18)
- DNAJB2 (DnaJ heat shock protein family (Hsp40) member B2)
- NEAT1 (nuclear paraspeckle assembly transcript 1)
- SLC39A6 (solute carrier family 39 member 6)
- IFI6 (interferon alpha inducible protein 6)
- MAFF (MAF bZIP transcription factor F)
- SYT1 (synaptotagmin 1)
- CTSL (cathepsin L)
- GLUL (glutamate-ammonia ligase)
- CTSB (cathepsin B)
- NEU1 (neuraminidase 1)
- TSPAN31 (tetraspanin 31)
- NAMPT (nicotinamide phosphoribosyltransferase)
- RIOK3 (RIO kinase 3)
- AKR1C2 (aldo-keto reductase family 1 member C2)
- BTG1 (BTG anti-proliferation factor 1)
- DCLK1 (doublecortin like kinase 1)
- GRN (granulin precursor)
- TSC22D3 (TSC22 domain family member 3)
- SPP1 (secreted phosphoprotein 1)
- N4BP2L2 (NEDD4 binding protein 2 like 2)
- LXN (latexin)
- ARMCX1 (armadillo repeat containing X-linked 1)
- IL2RG (interleukin 2 receptor subunit gamma)
- TCTA (T cell leukemia translocation altered)
- FN1 (fibronectin 1)
- CCL5 (C-C motif chemokine ligand 5)
- POLR1D (RNA polymerase I and III subunit D)
- WSB1 (WD repeat and SOCS box containing 1)
- CTSA (cathepsin A)
- ASCL1 (achaete-scute family bHLH transcription factor 1)
- SAT1 (spermidine/spermine N1-acetyltransferase 1)
- PKD1P1 (polycystin 1, transient receptor potential channel interacting pseudogene 1)
- SCPEP1 (serine carboxypeptidase 1)
- GPNMB (glycoprotein nmb)
- N4BP2L1 (NEDD4 binding protein 2 like 1)
- IFNGR1 (interferon gamma receptor 1)
- ISG20 (interferon stimulated exonuclease gene 20)
- RNF13 (ring finger protein 13)
- SECISBP2L (SECIS binding protein 2 like)
- FTH1 (ferritin heavy chain 1)
- GATA3 (GATA binding protein 3)
- CST1 (cystatin SN)
- CSTB (cystatin B)
- SLC7A11 (solute carrier family 7 member 11)
- SDCBP (syndecan binding protein)
- GSN (gelsolin)
- LPIN1 (lipin 1)
- RELB (RELB proto-oncogene, NF-kB subunit)
- GLS (glutaminase)
- SFRP4 (secreted frizzled related protein 4)
- PYCARD (PYD and CARD domain containing)
- MTSS1 (MTSS I-BAR domain containing 1)
- NPIPA1 (nuclear pore complex interacting protein family member A1)
- CD44 (CD44 molecule (IN blood group))
- IGBP1 (immunoglobulin binding protein 1)
- SNHG32 (small nucleolar RNA host gene 32)
- KLF6 (KLF transcription factor 6)
- ABHD4 (abhydrolase domain containing 4, N-acyl phospholipase B)
- SRRM2 (serine/arginine repetitive matrix 2)
- RNF19B (ring finger protein 19B)
- HMOX1 (heme oxygenase 1)
- CITED2 (Cbp/p300 interacting transactivator with ED-rich tail 2)
- LETMD1 (LETM1 domain containing 1)
- ICAM1 (intercellular adhesion molecule 1)
- MAOA (monoamine oxidase A)
- VDAC1 (voltage dependent anion channel 1)
- ATP9A (ATPase phospholipid transporting 9A)
- RSRP1 (arginine and serine rich protein 1)
- BCL3 (BCL3 transcription coactivator)
- LAMP2 (lysosome associated membrane protein 2)
- ABCC3 (ATP binding cassette subfamily C member 3)
- PIR (pirin)
- HBP1 (HMG-box transcription factor 1)
- SMPDL3A (sphingomyelin phosphodiesterase acid like 3A)
- CRIP1 (cysteine rich protein 1)
- CAMLG (calcium modulating ligand)
- MXI1 (MAX interactor 1, dimerization protein)
- RAB9A (RAB9A, member RAS oncogene family)
- CD9 (CD9 molecule)
- NUPR1 (nuclear protein 1, transcriptional regulator)
- TPP1 (tripeptidyl peptidase 1)
- GOLGA8H (golgin A8 family member H)
- LGALS3 (galectin 3)
- WDR45 (WD repeat domain 45)
- FOXO4 (forkhead box O4)
- KLHL21 (kelch like family member 21)
- GADD45A (growth arrest and DNA damage inducible alpha)
- RAP1GAP (RAP1 GTPase activating protein)
- IDS (iduronate 2-sulfatase)
- COL10A1 (collagen type X alpha 1 chain)
- PGLS (6-phosphogluconolactonase)
- RALA (RAS like proto-oncogene A)
- KLHL24 (kelch like family member 24)

Down-regulated or lower (148):
F3, GTSE1, DLD, BUB1, CNN3, LIG1, TRIP13, CCL2, DTL, FJX1, NCAPH, DLGAP5, CXCL1, ARL4C, SKP2, DDX39A, CCNA2, TNC, FABP1, USP1, GMNN, MKI67, GAL, NME1, MSH6,
CDC7, CENPE, PHGDH, EZH2, NDC80, COL4A2, CDC6, ALDH1A1, MCM4, AURKA, PCLAF, DNAJC9, PCK1, TMPO, CDK1, ZWINT, PRC1, DONSON, KIF18B, SLBP, KIF23, NCAPG2, NCAPG, CENPU, TUBG1,
MYBL2, CCND1, NES, EREG, EFEMP1, PCNA, CALD1, RFC2, SERPINA3, ALB, FSTL1, BOP1, RFC3, CDCA3, CDK2, RAD51AP1, IGFBP3, ASPM, HELLS, TYMS, ACLY, CD24, CDC20, CDT1, DSCC1,
GINS2, MCM2, KIF20A, SMC2, RCAN1, ESPL1, CFI, BIRC5, EXT1, POLE2, KIF11, MSH2, BARD1, CPE, SIVA1, TPM1, RRM2, HJURP, NFATC3, PEG10, SHCBP1, FANCI, SPDL1, IDH2, TK1,
KPNA2, FGFR3, IFRD2, HNRNPAB, ASF1B, YKT6, DDIT4, LAMB1, EMX2, RFC4, TIMELESS, FOLR1, MCM6, BUB1B, GPRC5A, TOP2A, MCM3, RFC5, GINS1, GBP1, MCM5, DNMT1, TPX2, FEN1, COL5A1,
PLK1, MCM10, MTHFD1, TACC3, ID3, PRIM1, PRPS1, FAM107A, PPP1R3C, GATM, ATAD2, MYCBP, LOXL2, PBK, SUV39H1, CSRP2, CAV1, CENPA, COL4A1, CCN1, NEK2, SPC25, VRK1
